Gene set: PPAT
Species: Homo sapiens
Database: Harmonizome dataset CM4AI KOLF21J CRISPRi Gene Perturbation Atlas
Description: phosphoribosyl pyrophosphate amidotransferase. The protein encoded by this gene is a member of the purine/pyrimidine phosphoribosyltransferase family. It is a regulatory allosteric enzyme that catalyzes the first step of de novo purine nucleotide biosythetic pathway. This gene and PAICS/AIRC gene, a bifunctional enzyme catalyzing steps six and seven of this pathway, are located in close proximity on chromosome 4, and divergently transcribed from an intergenic region. [provided by RefSeq, Mar 2011] (NCBI Entrez Gene Database, 5471)
Set type: gene perturbation
Association: gene-gene perturbation associations by differential expression of gene A following perturbation of gene B
Measurement: gene expression by RNA-seq

Increased expression (178):
SLC28A2 KLRK1 SLC11A1 SIRPB2 P2RY13 PEAR1 ALDH8A1 PIK3R6 FNDC9 KCNMB1 FOXP3 ANGPTL3 BMP5 TMEM176A NHLRC1 CCDC38 SLC13A1 PGAM4 NANOS2 PRICKLE4 TAS2R5 MS4A4E ZNF503 MAP3K7CL LY86
FOXL1 THAP8 MAGEA3 PCDH8 GUCY2F F7 TPSD1 HECTD2 OPRL1 MT1HL1 SIGLEC1 GJB1 WT1 CLEC19A SSTR1 HES3 HES7 TNNI2 CPB1 SYCP1 PCDHA7 KCNQ5 PNLIPRP3 GPR35 GBP6
PTH1R MT3 CES4A ALPG JAML GARIN5B MAJIN SERTM2 LOC122526780 NOTCH2NLB SPEGNB PNMA6F TEX53 OR9H1 SPRR2G CEACAM8 CCR6 AWAT1 KLRF2 PRR18 CDK5R2 CCR3 CCR8 VCX3A FAM131C
OR2D2 IL16 UGT2A1 POU2F3 HTR3B VSIG8 GC IQCF3 SPMIP1 TTLL8 CHST5 EFCAB3 POF1B KCNA6 TTLL10 ERICH3 CNTF OR9Q1 TBPL2 MAGEA11 ACSM4 EDN2 NTSR2 C9orf50 SUN5
ACKR1 OR2V2 CPSF4L FCER1A STRC CD27 DLX2 ANKRD55 PRPH CER1 CYP26B1 EFHD2 KCNN4 CCL15 FOXE1 HUS1B KCNF1 C11orf16 POTEC RNF224 GALR2 MISP SDSL OR51I2 ATOH7
PITX3 TAX1BP3 ABRA CD3G GPAT2 AIPL1 SLC34A3 PSMA8 ATP6V0D2 CRYGB CETP WFDC11 KCNK18 LAMP3 GLIPR2 URGCP ALX3 ZDHHC11B UBR2 CELF2 LECT2 TENT5A TCEANC CERKL RDH12
TMEM88 MXI1 GIGYF1 PTMA IK CYB561 NISCH DLX4 MCM6 BTNL2 BIRC5 ANAPC5 F2R GSAP DENND2B BIN1 UPF3B CMTR1 LMO7 RALA KAT6A GLP1R GYS1 RNF157 DLG5
ATP11A GPSM3 ZC3H6

Decreased expression (109):
ZFP28 C2 PPAT RPL21 USP27X CIMAP3 EIF3I RPF2 RGPD4 ALDH1L1 LRRIQ1 TPCN2 TUSC2 PRRC2B DCAF12 BTG3 VTI1A RFC2 GPR160 TAGLN2 RPS19BP1 COG4 MAP6D1 MMP17 MOGAT3
GRM8 ATP2B3 MAP3K2 SH2D6 NR4A3 HIC1 ROM1 TLR7 CHADL FNDC7 SERPINE3 CD160 HAS1 CCNB3 CLNK CLDN34 MAMDC4 DPRX GOLGA6A PRSS50 EPCIP INSM1 OR56B2 TM4SF19 SMPD1
STYXL2 PNMA8B PCDHGA9 ADAM20 ZBED6 TMEM86B NPAS1 STMND1 PPM1K DHTKD1 KLHL3 PRKD2 ZNF446 MATCAP2 VRK3 GOLIM4 TMEM42 SLC7A1 RETREG2 SLC35F4 ZSWIM7 LIFR RPL36A MRPL15 TRPC3
SERPINB9 MYCBPAP HAS2 PLAGL1 AKAP1 COA5 COXFA4 CEBPZ NUDT18 RPL26 POLDIP3 ADGRB2 DNAH1 PABIR1 DIXDC1 TMEM242 PRMT8 DDIAS SGSM2 SPDYE10 GOLPH3 ZNF566 ENTPD4 CRACR2A UBLCP1
ALPK1 RBMXL1 PSMD2 VEPH1 LTBP3 SLC25A43 SEC11A PMM2 ZNF224
